CRCGN013_HEPG2_24H:I23
Homo sapiens, Harmonizome dataset Carcinogenome Chemical Perturbation Carcinogenicity Signatures

1h-1,2,3-benzotriazole 1.31 um perturbation at 24 h in HEPG2 (Carcinogenome)

Set type: small molecule perturbation
Association: gene-small molecule perturbation associations by differential expression of gene following small molecule perturbation
Measurement: gene expression by L1000 assay

Increased expression (51):
PPARG CBR3 GPER1 NUDT9 C2CD2 MAMLD1 NOTCH1 STAP2 ADRB2 FOXO4 ST3GAL5 CIAO3 PRR15L HERC6 RELB ATP11B GNAI1 MYLK CHEK2 TIAM1 CCL2 TXNL4B POF1B ARMC6 TREM1
CHN1 SNRPD3 LMO7 ST20-MTHFS PHEX GAA EZH2 ZNG1A NGF MPZL2 NSDHL CNPY4 BEST1 SNCG KIF20A FAM110D STEAP4 CCN6 KLHL9 LPAR2 VSTM4 ANO1 SCN1A STXBP1 TMEM243
ZNF646

Decreased expression (25):
- LDHD (lactate dehydrogenase D)
- CDC20 (cell division cycle 20)
- ST6GALNAC2 (ST6 N-acetylgalactosaminide alpha-2,6-sialyltransferase 2)
- FABP5 (fatty acid binding protein 5)
- SLC7A5 (solute carrier family 7 member 5)
- TM9SF3 (transmembrane 9 superfamily member 3)
- GNAS (GNAS complex locus)
- UBE3C (ubiquitin protein ligase E3C)
- ABL1 (ABL proto-oncogene 1, non-receptor tyrosine kinase)
- RGS2 (regulator of G protein signaling 2)
- HERPUD1 (homocysteine inducible ER protein with ubiquitin like domain 1)
- DNM1L (dynamin 1L)
- TRIB3 (tribbles pseudokinase 3)
- PKIG (cAMP-dependent protein kinase inhibitor gamma)
- LSM5 (LSM5 homolog, U6 small nuclear RNA and mRNA degradation associated)
- ITGB1BP1 (integrin subunit beta 1 binding protein 1)
- THOC7 (THO complex subunit 7)
- RDH14 (retinol dehydrogenase 14)
- TBC1D10C (TBC1 domain family member 10C)
- CHIC2 (cysteine rich hydrophobic domain 2)
- NRIP1 (nuclear receptor interacting protein 1)
- HELZ (helicase with zinc finger)
- GLOD4 (glyoxalase domain containing 4)
- NGRN (neugrin, neurite outgrowth associated)
- FAM3C (FAM3 metabolism regulating signaling molecule C)
